KCNJ12
Homo sapiens, Harmonizome dataset LINCS L1000 CMAP CRISPR Knockout Consensus Signatures

potassium channel, inwardly rectifying subfamily J, member 12. This gene encodes an inwardly rectifying K+ channel which may be blocked by divalent cations. This protein is thought to be one of multiple inwardly rectifying channels which contribute to the cardiac inward rectifier current (IK1). The gene is located within the Smith-Magenis syndrome region on chromosome 17. [provided by RefSeq, Jul 2008] (NCBI Entrez Gene Database, 3768)

Link: https://ncbi.nlm.nih.gov/gene/3768
Set type: gene perturbation
Association: gene-gene associations by differential expression of gene A following perturbation of gene B
Measurement: gene expression by L1000 assay

Increased expression (249):
CHP1, ENC1, BASP1, LMO3, PRKAR2B, MLPH, KRT18, MGP, ADGRF5, WFDC2, TMEM158, SCD5, MANSC1, SCGB1A1, MICAL2, CDC42EP3, RHOBTB3, ELOVL5, MYH11, AGR2, TFPI, TGM2, LRP8, FPR1, OPHN1,
TPSAB1, BEX3, TRIB2, MAOA, ADORA2B, IL7R, NPM3, NFAT5, CYP2B6, CASP10, ITPR3, GALNT7, ENPP1, NUDT11, CD302, MEIS2, NOTCH2, ADI1, MARCKSL1, LYPLA1, LEF1, APMAP, PMP22, GNG10, PRKAR1A,
RBL2, OLFM4, LIMCH1, TMSB15A, MOK, ID1, ADAM9, TLR4, ZBTB18, LDOC1, LAPTM4B, RPIA, FASN, RAP2A, FBP1, SERPINA1, CLCN3, SCD, MFHAS1, CTSE, CNN3, SFTPD, RHOB, DUT, SLC39A8,
NELL2, PRKCA, NDNF, MSANTD2, GPRC5A, BEX1, PDGFC, CD163, KIF14, ASXL2, TGFB1I1, GATA2, TSPAN5, DDAH1, CNTN1, COL6A3, EPS8, RNASE1, UCP2, QSOX1, PDE8B, HHEX, TGOLN2, IFT81, FUCA1,
ZBTB38, KRAS, CEACAM6, ABHD2, HK2, TSC22D1, PTPRN2, CREBL2, SORD, SRD5A1, GNG11, RSBN1, TENT4A, C3AR1, CACNA2D2, MRTFB, SIDT2, EDEM3, VIPR1, NFE2L2, SPIN1, RPA3, CETN2, FAM13A, PLTP,
TMED5, AZF1, SFRP4, LPIN2, IRS2, PPT1, LYZ, IGFBP1, CITED1, TMEM106B, EFHC2, ICA1, SMYD2, HPCAL1, PDK3, SLCO1B3, SVIL, SDC2, GEMIN4, G6PD, LEPROTL1, SRRM1, RAP1A, TXNDC9, LGALS13,
SORBS2, DAPK1, STEAP3, COL9A2, SNX5, ZNF589, TRIM24, TUT7, TOMM34, DYNLL1, IPO9, G3BP2, TRIM37, PSIP1, FCER1G, AKR7A2, DEK, MTARC1, CEP15, CST3, ALDH3A2, ATP7A, EFNB2, ADCY1, KCNS3,
ZNF148, HS3ST1, NDC80, TENT5A, LCMT2, DEPDC1, SUB1, DEFA4, ARAP3, ELOVL6, TSPAN13, COLEC12, COXFA4, TRMT5, PBX1, IFT57, GNA14, ARHGAP6, LTA4H, PTP4A2, TBC1D4, PCNA, TIPRL, VWF, C1QB,
SFRP1, CLEC1B, PRKACB, AXL, TIMP1, SLC25A15, ABCD3, PAFAH1B1, TMEM164, SEC14L1, TNIK, LYN, SPTBN1, PLIN1, AASDHPPT, TBC1D9, RGS10, MAD2L1, PRKAR2A, KMT5B, RBPMS, PPP3CA, DMBT1, PGC, NR2F2,
MMP9, MSLN, PSRC1, HMG20B, GCC2, SLC26A2, SFTPA2, EML3, KANK2, BTBD3, HMGB2, DPYSL2, SERBP1, UPF3A, RPS6KA5, ARID4B, LARP4, MLEC, PBK, MAPK9, LBR, LCP1, TOR4A, CRTAP

Decreased expression (250):
CA2, KRT14, CRYAB, CRIP1, KLF6, S100A7, DEFB1, CXCL12, IFI27, TUBB2A, PUF60, SERPINB5, AKR1B10, RPS4Y1, CALB1, GOLT1B, RCAN1, ATF3, SPRR1B, KRT6A, EMX2, NFKBIE, SST, KLK6, IFITM1,
ADM, CXCL5, HSPB1, RHCG, ITM2C, EEF1D, HSPA2, KRT5, IRF7, KLK10, CALML3, TUBA4A, HSPA1A, TPM2, THY1, MAL, PI3, DIPK1A, MX1, SERPINB2, CXCL8, XPO7, ADAMTS5, PERP, HMOX1,
KRT16, AHNAK2, ABCB1, COL11A1, NDRG1, BBOX1, CCL20, GAS1, S100A14, IRF1, BTG1, PLAU, SPINK1, GRB7, FKBP11, HLA-B, SPRR1A, INAVA, PSMB9, KRT6B, ASS1, IFI6, KLK8, CALML5, LY6D,
ALDOB, CRABP2, NFATC3, CXCL2, SGCE, DUSP22, BLNK, CLTB, CLCA4, FLT3, FGB, PLSCR1, GPM6B, UBE2L6, IFI44L, IFITM2, ATF4, CEBPG, KLF4, DCN, TYRP1, ACOT7, IL15, SELENOP, IFIH1,
ENPP2, CLCA2, CASP7, PPP1R15A, ACKR3, DDIT3, COG7, MMP3, ISG15, UPP1, SERPINB9, RGCC, NPIPB3, GMDS, MMP12, KRT17, PHF11, FST, FA2H, ADA, EEF1A2, PCCB, MZB1, NDN, IGFBP5,
LAMC2, PKP1, PROM1, CDKN1A, YBX3, THBS2, TAP1, AMMECR1, HSD11B2, GPX7, BPHL, DSP, MYO1D, SLC1A1, KLK7, H1-0, ACTA2, MSX1, GSTP1, LSM5, CAST, LAMB3, OLFML2B, PAH, AZIN1,
IFI35, JUP, USP18, ZBED2, ASPN, BTG3, MYO1C, TNFAIP3, GABARAPL1, FMO1, AREG, CLEC11A, HSPA6, ISG20, KLF10, PPP3CC, TMED9, CXCL14, SELE, SERPINB1, FLNA, EAF2, GAS2, AGT, VCAM1,
GADD45A, CHAC1, SLC18A1, RAB40B, FOSL2, FGF1, PSMB8, PDE4B, PLAGL1, MFAP5, ALDH8A1, KLK5, MMP10, MCM2, FGFBP1, LUM, CASP2, CXCL3, H2AC6, CDH1, BOP1, PDGFD, HACD2, SUGCT, CD69,
CHEK2, MRPL18, GPI, IFITM3, GATM, DSG1, CYBA, UMOD, CCN3, GARS1, FBXW7, H1-10, DDX11, BIRC3, PPIF, OSBPL2, RBM39, DSC2, SAV1, TRIM29, LGALS4, S100A2, HOMER3, SPON1, CXCL10,
COL3A1, TAC1, AQP3, CRCT1, ATP5MC3, CD99, GRB14, BMP2, PPP1R16B, TP63, JPT1, FGFR1, ELOVL1, FXYD2, DEPTOR, ZFP36L2, ESRP1, MXRA5, SP140L, CYP26B1, COX7A1, CLDN10, UBE2E3, PSME1, FABP3
